Organism: Homo sapiens
Source: Harmonizome dataset LINCS L1000 CMAP Signatures of Differentially Expressed Genes for Small Molecules
Set type: small molecule perturbation
Association: gene-small molecule associations by differential expression of gene following small molecule perturbation
Measurement: gene expression by L1000 assay

Increased expression (69):
IFITM1, SH3YL1, DAPK1, ASPN, SERPINA1, ZNF91, SERPINF1, ADA, CCNG1, MSMO1, GOT1, BTG2, ROBO1, INSIG1, HMOX1, HPGD, FGFR2, WARS1, MMP7, CYP51A1, TDO2, TYROBP, CELF2, CD163, TSC22D3,
NUPR1, DMTF1, ISG15, ALDOB, ASS1, TMEM97, LSS, TNS3, MFAP5, CHAC1, PCP4, ANXA4, BHMT, MX1, IDI1, STK26, 1060P11.3, CBS, DDIT4, SLC7A7, CSF1R, FADS1, SQLE, GLS, SLC38A1,
IFI27, ACAT2, EBP, HPD, FDFT1, HMGCR, ABHD4, HMGCS1, FBLN1, GPNMB, SFTPB, COL11A1, SCD, ITGBL1, PCK2, SPINK1, DCN, DYRK3, DMBT1

Decreased expression (85):
UGDH, MCM10, HBEGF, IGFBP4, PTGS1, RIN2, NOP56, MARCKS, CXCL1, TRIB2, CDC42, CENPU, TFPI2, SFRP1, ADM, MALL, CXCL12, MCM2, ASPH, DTL, CXCL6, CDC25A, ALDH1A3, NSD2, NCAPG2,
MCM6, MCM7, PRIM1, S100A7, CCND1, POLR2L, PCNA, RRM2, SRPX, SPRY2, UNG, POLE2, ZWINT, MYCBP, SERPINB2, STX1A, TNC, ID1, TUBA4A, CLGN, MYBL1, DHFR, MCM3, PI3, PRKDC,
TCN1, TIMP4, MCM4, CYTL1, TIMELESS, PTHLH, ARHGAP29, JUN, EREG, HMGA1, G0S2, CDC7, SOX9, PLAUR, LIG1, CDK1, H2AX, PHLDA1, PLIN1, FEN1, SERPINE2, CAV1, RRM1, STMN1, PLAT,
DNAJC9, PHLDA2, TYMS, FABP5, DCK, FOSL1, WNT5A, PLAU, MCM5, CXCL8

Gene list: BRD-K97764662_PD-173074_HS578T_24_h_10_um
